# Rbfox1 Bdnf-Dependent Dysregulating Trkb GSE136253 1

Organism: Mus musculus
Source: Enrichr library RNAseq Automatic GEO Signatures Mouse
Set type: genes differentially expressed between conditions of a GEO RNA-seq study

Up-regulated or higher (250):
Fosl2 Foxo6 Dyrk2 Virma Cdc42se1 Thbs1 Jmjd6 Cbl P4ha1 Stk40 Arhgef19 Tprkb Mtf1 Sspn Padi2 Slc22a4 Zfp667 Hmg20b Ppp1r3c Bcas1 Sec24d Adam8 Gja1 Lrp4 Traf3
Filip1 Pstpip2 Osmr Adgra2 Akirin1 Cyp1b1 Lhfpl2 Cpd Nr2e1 Sparcl1 GM10040 Hipk4 Fosb Wdr31 Cd200r1 Arhgap5 Ahdc1 Zfp644 Tmem47 Insig1 Haspin 1700102P08Rik Slc38a2 Glipr2 Klf4
Zfp568 Samd4 Ano3 Btk Unc119b Cdc42ep4 Zdbf2 Osbpl11 Rbm15 Tiparp Ifit1 Fnip2 Top2a Nol4l Dcun1d3 Midn S1pr1 Tjp1 Kpna4 Hsph1 Sec16a Stard9 Pygm Mapk7 Qtrt2
Aen Map3k13 Tmem39a Gdf11 Washc4 Wbp1l Aqp4 Sox21 Ipmk Ptpn18 Lgr4 Nr2f6 Txnrd1 Gm10284 Ccnd2 Golph3 Tmeff1 Sbk1 Rab31 Fam107b Cybrd1 Galnt2 Wdr20 2810459M11Rik Sik2
B2m Ptpn1 Edem3 Hspd1 P4ha2 Nfil3 H2-D1 Jund Tesmin Elovl5 Pcdh8 Abl2 Herpud1 Bag3 Gm15538 Gm12338 Alkbh5 Zfp598 Aoc2 Rasa2 Arl5b Rundc1 Syvn1 Aldh1a1 Setd7
Ttll4 Cdh9 Mtcl2 Zfp970 Aacs Stox2 Pld2 Samd8 Per1 Hmgcr Zswim6 Kcnj10 Mthfr Sash1 Shc4 Nr3c2 Pcdha4 Nr4a2 Ccne1 Bcar3 Fam135b Hsp90aa1 Slc1a2 Zfp366 Thrsp
Marchf9 Clu Nr4a3 Aspg Zfp420 Pheta2 Gfap Zfp609 Siah2 Klhl25 AC168977.1 Bdh2 Adam9 Ube2f Zfp804a Mmp14 Ago2 Csk Rab21 Gm5878 Snx5 Sh3glb1 Galr2 Rfx4 Ankrd52
P2ry14 Sema5a Slc25a25 Sat1 Misp Il1r1 Lenep Tnfrsf25 Glud1 Trip6 Dlgap5 Tmsb10 Trpc6 Senp1 Banp Dock1 Ubfd1 Gadd45g Spen Elovl6 Nes Larp4 Cdh10 Gm43110 Cdkn2b
Ddx46 Degs1l Arid5a Hopx Chrna7 Slit2 Slc2a9 Gpr3 Cecr2 Gpr37l1 Dnajc1 Ldlr Hsdl2 Kdm2a Limch1 Mfap3 Zmym1 Gdpd2 Trak2 Tsc22d2 Stat3 Atxn7 Oxsr1 Kdm7a Nup98
Inhba Sugct Nufip2 Gan Boc Fgfr1 Cda Homer1 Nectin2 Adam1a Cers6 Slc16a1 Serpine2 Dnajb5 Hspa8 Rchy1 Reep3 Pprc1 Itpkc Nnat Egr4 Suclg1 Nt5c1a Tent5a Dusp6

Down-regulated or lower (250):
2310030G06Rik, 4933405L10Rik, 6430571L13Rik, Adamts2, Adora2a, AI854703, Akr1b10, Ankrd16, Ankrd34b, Ankrd35, Anln, Anxa3, Arhgap24, Arhgap26, Armcx5, Asic2, Atosa, Atp11b, Atp2c2, AW011738, Bahcc1, Baz2b, Bglap3, Btbd6, Ca7,
Cadm1, Cadm4, Carf, Casp1, Ccbe1, Ccdc112, Ccdc30, Ccdc59, Ccsap, Cd34, Cd37, Cdh19, Cdh22, Cdh23, Cdkl4, Cenpb, Chaf1a, Chrdl1, Chst8, Chtop, Prn, Cirbp, Cited4, Cntrob, Col16a1,
Col22a1, Col9a2, Cpne5, CR974586.1, CR974586.6, Cripto, Crot, Ctps2, Ctsf, Cyp2j9, Cyp4f15, Daam2, Dact2, Dbp, Ddc, Dennd6b, Dhx35, Dmp1, Dner, Efcab7, Elmo1, Emilin2, Emilin3, Epop, Fabp5,
Fam169a, Fbf1, Fbxw15, Fbxw23, Fbxw7, Fgfr3, Fkbp5, Fstl3, Fut2, G6pc3, Gapdhrt2, Gfra2, Gh, Gipc1, Gm10076, Gm10269, Gm10570, Gm12695, GM15440, GM20388, Gm28551, Gm29427, Gm3164, Gm3194, Gm3239,
Gm3252, Gm3383, Gm4491, Gm6293, Gm6793, Gm9794, Grin2c, Gsta2, Gsta3, Gstm4, Guf1, H2-Q2, H3f3b, Havcr2, Hjv, Hrct1, Htr1a, Htr5b, Ica1l, Igsf21, Il7, Incenp, Ints2, Kcns1, Kifc2,
Klf7, Klhdc9, Klhl4, Kptn, Krt12, Krt9, L3mbtl1, Lcmt2, Lonp1, Mab21l1, Macroh2a2, Map3k5, Map7, Mei1, Mgat5b, Mical2, Minar2, Miso1, Mlph, mt-Nd3, mt-Nd6, Muc3a, Mvb12b, Myh7b, Mzf1,
Napsa, Nemp2, Nfkbil1, Nlrp3, Nlrx1, Nppc, Nrip2, Oacyl, Obp2b, Oxtr, Parp2, Pcdhga4, Pcdhga8, Pde2a, Per3, Pgr, Pid1, Pigb, Pigh, Pkd1l1, Plcl1, Plxdc1, Pmfbp1, Poll, Pou2f2,
Prickle4, Prl, Prr36, Prss50, Psme3ip1, Pstk, Pth2r, Ptprh, Pus10, Pmp22, Rab34, Rabggta, Rad23a, Radil, Ralb, Rgsl1, Rnasel, RP23-202K1.1, Rps12-ps9, Rundc3b, Samm50, Scml4, Sdk2, Setbp1, Shd,
Slc14a2, Slc17a6, Slc22a3, Sat2, Slc39a10, Slc7a2, Slc9a5, Slitrk6, Snrnp70, Srsf5, Sspo, Sstr3, Stambp, Syf2, Tchh, Tia1, Tipin, Tk2, Tlcd5, Tmem130, Tmem132e, Tmem145, Tmem150c, Tmem181a, Tmem265,
Tmem80, Tmem82, Tmem88, Trpt1, Vmn2r-ps54, Vopp1, Vsig8, Vstm5, Wfs1, Wnk2, Wnt2, Wnt5a, Xylt2, Ydjc, Zc3h6, Zfand1, Zfp280c, Zfp300, Zfp386, Zfp39, Zfp641, Zfp941, Zfp984, Zmat1, Znf41-ps

Study: GSE136253
